# lorglumide

Organism: Homo sapiens
Source: DSigDB
Evidence: expression signature from Connectivity Map microarrays

Up in MCF7 cells (1):
EGR3

Up in PC3 cells (5):
- LMNB1 (lamin B1)
- RCC1 (regulator of chromosome condensation 1)
- H1-3 (H1.3 linker histone, cluster member)
- NPM3 (nucleophosmin/nucleoplasmin 3)
- RAD23B (RAD23 nucleotide excision repair protein B)
